# Mycobacterium Avium Infection Hematopoietic GSE89364 1

Organism: Mus musculus
Source: Enrichr library RNAseq Automatic GEO Signatures Mouse
Set type: genes differentially expressed between conditions of a GEO RNA-seq study

Up-regulated or higher (250):
A1cf, Abcb1b, Abi3, Ablim1, Adcy4, Adgrg7, Agrn, Ahsa1, Amigo2, Ankrd33b, Apobec3, Apol10b, Apol7e, Apol9b, Arhgap8, Art2a, Asb4, AU019823, B2m, B3gnt3, B4galt5, Batf2, Bbc3, BC025920, Bcl2l1,
Bfar, Birc3, Brd2, Bst2, Bysl, C4b, Camk2b, Carinh, Casp12, Casp7, Cbfa2t3, Ccdc91, Ccl19-ps4, Ccl5, Cd74, Cd82, Cd83, Cep85, Ciita, Cish, Clca3a1, Clec2e, Clnk, Col11a2, CR974586.5,
Csf1, Csrp2, Ctss, Cx3cl1, Cxcl9, Ddt, Dnpep, Dtx3l, Elovl6, Emc6, Erap1, F830016B08Rik, Fas, Fbn1, Fut8, Fyb1, Gbp10, Gbp11, Gbp2, Gbp3, Gbp4, Gbp5, Gbp6, Gbp7, Gbp8,
Gbp9, GM10040, Gm12185, Gm12250, Gm2541, Gm5970, Gm9574, Gpr132, Gpr25, Gpr4, Gpr65, Gvin-ps2, Gvin-ps4, Gvin1, Gvin2, Gvin3, Gvin4, Gypc, H2-Aa, H2-Ab1, H2-D1, H2-DMa, H2-DMb1, H2-DMb2, H2-Eb1,
H2-Eb2, H2-K1, H2-K2, H2-M3, H2-Oa, H2-Q1, H2-Q4, H2-Q5, H2-Q6, H2-Q7, H2-T10, H2-T22, H2-T23, Helz2, Hmmr, Icam1, Ifi203, Ifi213, Ifi44, Ifi47, Ifitm1, Ifitm3, Ifnar1, Ifngr2, Igtp,
Iigp1, Iigp1c, Il12rb1, Il18bp, Il27, Il2rg, Inava, Irf4, Irf5, Irf7, Irgm1, Irgm2, Isg15, Isg20, Itgb7, Jpt1, Khk, Lag3, Lgals3bp, Litaf, Lratd2, Lrrc75b, Ltb, Ly6a, Ly6e,
Ly75, Marcksl1, Mb21d2, Mov10, Ms4a6b, Mthfr, Muc13, Muc5ac, Naip6, Nampt, Napsa, Nectin2, Nfe2l1, Nfkb2, Nfkbib, Nfkbie, Nlrc5, Nudt2, Oas1a, Oas2, Oas3, Oasl1, Oasl2, Ogfr, Parp10,
Parp12, Parp14, Parp9, Pcdh1, Pdcd1, Pglyrp2, Pim1, Pla2g4c, Plaat3, Plek2, Plscr2, Pnp, Psmb10, Psmb8, Psmb9, Psme1, Psme2, Rab20, Rapsn, Rcn1, Rela, Relb, Rnf114, Rnf213, Rrad,
Rtcb, Rtp4, Samhd1, Sdc4, Sema4b, Serpina3f, Serpina3g, Serping1, Serpinh1, Sh3bp5, Slc15a3, Slc39a1, Slc39a6, Slc43a3, Slco2a1, Slco3a1, Slco5a1, Slfn2, Slfn8, Socs1, Sp140, Sp140l1, Spdl1, Spns3, Stat1,
Stx11, Stxbp4, Susd2, Tap1, Tap2, Tapbp, Tapbpl, Tgm1, Tgtp1, Tgtp2, Tmem132a, Tmem140, Tmem151b, Tmsb10, Tnfsf10, Tnip3, Tor3a, Tpst1, Treml2, Trim12a, Uba7, Ube2l6, Ywhag, Zbp1, Zfas1

Down-regulated or lower (250):
Hmga2, Trib2, St8sia2, Ptpn3, Whrn, Dusp4, H1f2, Chic2, Lrig3, Neurl1b, Mtss2, Tac1, Ssbp3, Fzd8, Arfgef2, Tef, Cyp26b1, Vdr, E130308A19Rik, Fmnl3, Edc3, Ercc6, Fhl2, Kctd12b, Rin3,
Pkd1l3, Sgms1, Gm13464, Fgl1, Plk2, Nsmaf, Klhl6, Timp2, Igf2bp2, Foxj3, Prom1, Net1, Art4, Peli2, Ocrl, Masp2, Boc, Tgfa, Bmal1, Ric8a, Rcan1, Ubr1, Tsc22d1, Mtpap, Pik3r1,
Gm43720, Ptx3, Tjp2, Arhgap29, Kifc3, Castor2, Amz1, Lrrfip2, Rybp, Proser2, Tmem65, Tram2, Pdk4, S1pr1, Dact1, Smap1, Tmem131l, Plpp3, Sec14l2, Tm9sf3, Ror1, Angpt1, Efnb2, Dchs1, Slc27a6,
Amotl2, Itga9, Phldb2, Raf1, Hic1, Hs3st1, Eepd1, Gdpd5, Hivep3, Nrxn1, Gm5619, Hoxa6, Rock2, Msrb3, Itgav, Hspa4l, Cd14, Vipr2, Slc25a37, Acadm, Fgfr1, Man1c1, Tspan12, Rin2, Gm16236,
Esyt2, Rab3gap2, Klf9, Pde3b, Sik3, Fam20c, Bmp5, Serpine1, Ifngr1, Tro, Sema6d, Gm13238, 2900026A02Rik, Lancl3, Stard13, Lpin2, Tnrc6a, Trim66, Klhl2, Gm5587, Spry2, Isca1, Gm6871, Kif21b, Mturn,
Gm4791, B3galnt1, Cenpa, Pde2a, Ankrd28, Ovca2, Lmcd1, Plekhg1, Adcy3, Nes, Nrk, Usp53, Rragd, Cmtm4, Tsc1, Fbxo11, Nr4a1, Cobll1, Plxdc2, Lims1, Scube3, C2cd5, Gne, Nfatc2, ADSS,
Jam2, Srgap3, Pak6, Slc6a6, Ypel2, Mmp2, Plk3, Cd93, Snx13, Gm17877, Ccdc142, Mcu, Fap, Fbxl21, Itsn1, Atp1b1, Evi2b, Gm10384, Ubr2, Arhgap21, Eps8, Per2, Enpp1, H2ac11, Rnd3,
Trib1, Trpc3, Gm3629, Irak3, Ank, Osbpl3, Glt28d2, Pum1, Slit2, Egr3, Edn3, Zfp869, Tmem121b, Fez2, Mapre2, BC021767, Cfap20, Reep3, Tm9sf4, Csgalnact1, 2510009E07Rik, Tc2n, Fem1c, Capn2, Pgf,
Plxna4, Slc16a10, Rusc2, Tmem178, Nfatc1, Ripk4, Pparg, Dlg2, Gramd1b, Ccdc69, 2610008E11Rik, Prdm1, Dlc1, Ehd2, Msi2, Ehd4, Trim45, Rgs18, Ing3, Gucy1a1, Sel1l3, Cyp2j5, Cyren, Map4k5, Map3k5,
Atp2a3, Tns1, Ell2, Dhx36, Slc43a2, Thbd, Mlf1, Pkia, Fmn2, Plagl1, Mapk14, Wwtr1, Msrb2, Nr4a2, Lrrn4, B4galt6, Prdm16, Bpgm, Sp8, Slc20a1, Fhip1b, Rgcc, Kif13a, Ahr, Dach1

Study: GSE89364
